Organism: Homo sapiens
Source: Enrichr library LINCS L1000 Chem Pert
Set type: genes differentially expressed after treatment with a drug or compound
Resource: https://clue.io/

Up-regulated or higher (41):
- ABCC5 (ATP binding cassette subfamily C member 5)
- ACKR3 (atypical chemokine receptor 3)
- AKR1C2 (aldo-keto reductase family 1 member C2)
- BMP2 (bone morphogenetic protein 2)
- CADM1 (cell adhesion molecule 1)
- CBLB (Cbl proto-oncogene B)
- CD24 (CD24 molecule)
- CD55 (CD55 molecule (Cromer blood group))
- CDH11 (cadherin 11)
- CEP57 (centrosomal protein 57)
- CHEK1 (checkpoint kinase 1)
- COL9A3 (collagen type IX alpha 3 chain)
- DDR2 (discoidin domain receptor tyrosine kinase 2)
- DKK3 (dickkopf Wnt signaling pathway inhibitor 3)
- DMTF1 (cyclin D binding myb like transcription factor 1)
- DNAJB2 (DnaJ heat shock protein family (Hsp40) member B2)
- EDN1 (endothelin 1)
- GSTT1 (glutathione S-transferase theta 1)
- HBP1 (HMG-box transcription factor 1)
- ICAM1 (intercellular adhesion molecule 1)
- IFITM1 (interferon induced transmembrane protein 1)
- IGL (immunoglobulin lambda locus)
- IL1R1 (interleukin 1 receptor type 1)
- KLF2 (KLF transcription factor 2)
- LGALS3 (galectin 3)
- LUM (lumican)
- MX2 (MX dynamin like GTPase 2)
- MYO1B (myosin IB)
- NUPR1 (nuclear protein 1, transcriptional regulator)
- PFKL (phosphofructokinase, liver type)
- PTGES (prostaglandin E synthase)
- SELENOP (selenoprotein P)
- SLC25A36 (solute carrier family 25 member 36)
- STAP2 (signal transducing adaptor family member 2)
- SULF1 (sulfatase 1)
- TBX2 (T-box transcription factor 2)
- THBS2 (thrombospondin 2)
- TLR4 (toll like receptor 4)
- TMT1A (thiol methyltransferase 1A)
- TSC22D3 (TSC22 domain family member 3)
- TSPAN8 (tetraspanin 8)

Down-regulated or lower (42):
DDIT4 MAOB SCGB2A2 C3 INSM1 MTERF3 HPGD RRS1 CXCL9 CLU CXCL13 TMEM70 ACTN1 GMNN RPS5 BAG3 TLK2 FABP4 SCD S100A7 TGM2 TMEM158 AGT ITGAE FASTKD5
LRIG1 SLC27A2 TFRC MB SQLE GREM1 RUNX3 CKS2 ARPP19 YTHDF1 CDC25A SPINK5 KPNA2 HSPA8 FADS1 MAP7 IDO1

Gene list: LJP006 HME1 3H-AZD-8055-0.04
